BF-05-EV13_0.1uM
Homo sapiens, Harmonizome dataset NIBR DRUG-seq U2OS MoA Box Gene Expression Profiles

Dose=0.1uM, Calpain Inhibitor III, Calpain Inhibitors targeting CAPN1 (Novartis, 72430)

Link: https://pubchem.ncbi.nlm.nih.gov/compound/72430
Set type: drug perturbation
Association: gene-drug perturbation associations by differential expression of gene following drug perturbation
Measurement: gene expression by RNA-seq

Increased expression (3):
- NBEAL1 (neurobeachin like 1)
- SRP14 (signal recognition particle 14)
- RPS11 (ribosomal protein S11)
